# CPD001 MCF7 6H-gemfibrozil-10.0

Organism: Homo sapiens
Source: Enrichr library LINCS L1000 Chem Pert
Set type: genes differentially expressed after treatment with a drug or compound
Resource: https://clue.io/

Up-regulated or higher (17):
ABHD4, AKR1C1, ATP6V0A2, CACTIN, CAPRIN2, CASP10, CHKA, CNTNAP1, CPNE6, CRB1, DTNB, EGF, F7, NRIP1, NTRK2, PIK3R4, RPP38

Down-regulated or lower (23):
ACAA2, ADAM17, ATP2B1, ATP6V0A1, COPZ1, DCAF11, EDNRB, IGHMBP2, INO80B, KLHL26, LMAN1, LPAR2, MBNL2, MIIP, MVB12B, NOX4, NR4A2, PTMA, SLC25A13, TAFAZZIN, TNFAIP8, TXNRD1, WASHC3
